AD-09-TD34_0.1uM
Homo sapiens, Harmonizome dataset NIBR DRUG-seq U2OS MoA Box Gene Expression Profiles

Dose=0.1uM, (3R,5S)-N3-Cyclopropyl-N5-((R)-1-ethoxy-4-methylpentan-2-yl)-N3-(5-isopropyl-4-methoxypyridin-2-yl)piperidine-3,5-dicarboxamide, Renin Inhibitors targeting REN (Novartis, 25143367)

Link: https://pubchem.ncbi.nlm.nih.gov/compound/25143367
Set type: drug perturbation
Association: gene-drug perturbation associations by differential expression of gene following drug perturbation
Measurement: gene expression by RNA-seq

Increased expression (2):
- PITX3 (paired like homeodomain 3)
- STXBP5L (syntaxin binding protein 5L)

Decreased expression (5):
- SYVN1 (synoviolin 1)
- CD44 (CD44 molecule (IN blood group))
- CES2 (carboxylesterase 2)
- JMJD7-PLA2G4B (JMJD7-PLA2G4B readthrough)
- SYT17 (synaptotagmin 17)
